Organism: Homo sapiens
Source: Enrichr library Gene Perturbations from GEO
Set type: genes differentially expressed after knockdown, knockout, mutation or overexpression of the named gene
Resource: http://www.ncbi.nlm.nih.gov/geo/

Up-regulated or higher (332):
TLR3, PLS1, TRIM16, PTPRR, TMEM40, NKIRAS1, IL32, PRSS3, JAG1, IL11, SPOCD1, CCR10, AADACP1, PRRX1, CCN2, RAC2, PTX3, CFL2, ICAM2, SYT1, AKR1C1, COL3A1, MEF2C, LOC100505592, CHST11,
SYT16, CLIP4, TRHDE, SUSD4, SERPIND1, KCNJ15, TMEM200A, SLC18B1, PRKACB, RAB39B, CYP24A1, EVI2B, MTMR11, SQOR, CDH6, ZBED2, CSMD3, L3HYPDH, SH2D5, EIF5A2, GPM6A, RNF182, CYB5R2, TSPAN8, LRRTM4,
BNC2, LOC100507248, IL1A, S100A16, SELENOP, GLRX, PCSK1, CLDN14, PRRG1, CTHRC1, C5orf46, YRDC, FIBIN, EMP1, PTHLH, PRR16, NABP1, ANXA10, FUT8, PROX1, SLC2A3, LOC100130938, IFI44, RGMB, LY96,
CCL20, CXCL6, KRTAP2-3, FGF5, ZNF804A, MIR100HG, LOC100507025, XDH, PMAIP1, CD274, GASK1B, FKBP14, ARL4C, IER3, GRB14, BCL2A1, BMPER, RRAS, FAM241A, PLAU, ANKRD46, CLDN12, NBDY, LOC346887, SAA2,
TUBB2B, C1orf116, CCN3, MLLT11, LINC00326, DNAAF3, B3GNT3, UAP1, SH2B3, CLMP, KRT80, TCIM, GPR87, DUSP10, UPP1, CXCL8, LAMC2, GBP3, C7, ADRB2, PLOD2, HDAC9, MXD1, PRSS1, VEGFC,
SMAGP, RIPK2, IL6, OLR1, IL7R, LTBP1, TMEM64, MMP16, LOC100133660, RNF128, RIGI, LCP1, CSTA, FABP4, BIK, EDEM1, FRK, LURAP1L, FOS, LIN28B, SLC16A2, CCL2, LRP12, KLRC1, RASSF9,
CARD6, PTPRZ1, SH3KBP1, STAT4, DNAJC12, GJA1, ACOX2, RRAGD, MIR646HG, ANKRD22, JUN, CLDN1, KCND2, TSPAN1, TUBA1A, FUT8-AS1, SERPINB7, BCHE, SLITRK5, HSPB3, GPNMB, SFTA1P, EREG, PAMR1, ANKRD1,
TCN1, ADGRF4, PDCD1LG2, FIGN, VEGFA, LINC00623, MAB21L3, IFI44L, PRICKLE2, SLIT2, SLC17A5, ROR1, KBTBD8, DNAJB9, CSRNP1, EPHX4, BIRC3, PLAUR, ISG20, ITGA5, NRCAM, STEAP1, MAP3K14, EVI2A, AKR1C3,
TNFRSF11B, PLA2G4A, ZC3H12A, INHBA, HBEGF, MAP2, SNX10, STEAP2, SEMA3C, SERPINE1, RAB27B, GCOM1, L3MBTL3, HAS2, TRIM6, PKIA, DUSP5, LOC152225, SPP1, LETM2, MIR22HG, STX1A, CACNA2D3, BTN3A3, ATP10D,
CAP2, BDKRB1, RND3, GLIPR1, PPP4R4, RGS17, OTUB2, CXCL2, PTGS2, ITGA1, ALDH1A1, FLRT3, COL5A2, SLC2A14, DMRT1, SULT1B1, CEMIP2, PSMB8, GBP1, LITATS1, TGFBR2, CCN1, TNFAIP3, IL13RA2, ESRP1,
ANKRD29, TNFRSF21, LAMB3, UGT1A4, INHBE, RLN2, UGT1A10, COL17A1, CHMP2B, CPA6, GFPT2, AKR1C2, EGR1, GDF15, ASB2, MME, LINC00973, CPA4, NCF2, GNG11, IGFBP5, TUBAL3, PKIB, BBOX1, EGR3,
C3, LNCAROD, RBM24, REEP3, SMIM31, NCEH1, CNIH3, TMEM156, TFPI2, EBF1, BIRC2, TNFRSF12A, LIF, CXCL3, CHIC2, TMEM45A, STX3, CASTOR1, EDN1, GPAT3, GPR39, BMP2, IL18, LOX, FERMT2,
ANKRD34A, BTN3A2, EBI3, LHFPL6, GPR85, TMEM92, GXYLT2, ANKRD52, FGFBP1, INAVA, CSF3, F3, SRGN, BDKRB2, LAT2, KLRC3, DHRS9, ADAMTS1, SPAG1, FABP5, ETS1, IL1B, GEM, CXCL5, FST,
DNAJB4, PCDH9, NFKBIA, MGLL, ULBP2, NECAP1, HYAL4

Down-regulated or lower (268):
ACP5, AFAP1L2, ALDH4A1, ALDH6A1, ANKRD36B, ARHGAP19, ARHGEF39, ASIC2, ASPM, ATAD2, BLM, BRCA1, BRIP1, C18orf32, C2CD5, C2orf68, C5, C5orf34, CBR3, CCDC15, CCDC28A, CCDC74A, CCDC77, CCNA1, CDCA3,
CDCA7, CDCA8, CDT1, CEL, CENPA, CENPC, CENPF, CENPU, CEP192, CEP83, CFAP119, CFAP263, CHAF1B, CHTF18, CKAP2L, CKAP5, CLEC18A, CLIC3, CLU, CRACR2B, CREB3L4, CTSV, CXCR4, CYP4X1, DDB2,
DENND10P1, DHFR, DLGAP5, DLX6, DMRT2, DSN1, DUSP9, E2F8, EDN2, EFS, EP300-AS1, EPPK1, ESCO1, ESPL1, EXO1, FAHD2A, FAM228B, FBXO15, FBXO43, FOXO6, FRAT1, GABPB2, GABRE, GAS2L3, GEN1,
GINS1, GPAM, GTSE1, H19, H2AC11, HCRTR2, HES6, HEXIM2, HJURP, HNRNPU, HOXA2, HOXA9, ICAM4, ICE1, IFITM1, IFT70A, IFT70B, IL33, IRF9, IRX3, JADE1, JAG2, KANK4, KCNN2, KCTD9,
KDM1A, KIF11, KIF14, KIF15, KIF18A, KIF20A, KIF22, KIF23, KIF2C, KIF4A, KNTC1, KRT13, KRT15, KRT4, LEFTY1, LIFR, LMNB1, LNPK, LOC100270804, LOC100287039, LOC100288693, LOC100288939, LOC100506076, LOC100507773, LOC150051,
LOC153682, LOC283357, LOC284837, LOC286272, LOC389765, LOC439911, LOC645722, LOC730631, LOC81691, LRP11, MAD1L1, MAGEB2, MCM10, MCM2, MCM3, MCM5, MCM6, MEIS2, MIGA1, MIS18A, MKI67, MMP10, MMP13, MND1, MNS1,
MXD3, MXRA5, NCAPD2, NCAPG, NCAPH, NDC80, NDRG1, NEK2, NEURL1B, NGFR, NIM1K, NINJ1, NOL3, NRBP2, NUF2, NUSAP1, OGDHL, OLMALINC, OPN3, OVOS2P, PA2G4P4, PAQR4, PELI2, PHF10, PIDD1,
PIERCE1, PIMREG, PITX2, PLEKHA7, PLK4, PMM1, POC1A, POGLUT3, POLD1, POU6F2-AS2, PPIF, PSRC1, PTENP1, PTPRG-AS1, PXYLP1, RAB26, RAD54L, RALGDS, RARA-AS1, RBM14-RBM4, RCSD1, RDM1, RHNO1, RMI2, RNF138,
RSRP1, RTL10, RWDD1, SAPCD1, SAXO6, SCARA3, SDHC, SEMA3G, SERTAD4, SERTAD4-AS1, SERTM1, SGO2, SIMC1, SLC19A2, SLC27A3, SLU7, SMG1P3, SMIM10L2B, SNHG19, SNHG3, SNORA72, SPAG5, SPC24, SPHAR, SSTR5-AS1,
ST6GALNAC2, STIL, SUDS3, SUGP2, SULF2, TAF5, TCF19, TENT5C, TK1, TMEFF1, TMPO-AS1, TOP2A, TOX2, TP73, TPX2, TREX2, TRIM73, TRPV1, TTK, TWIST1, TXNDC16, TXNIP, UBE2Q2, UNG, UTP25,
VEZT, WDHD1, WDR76, XPC, ZDHHC23, ZNF100, ZNF177, ZNF367, ZNF436, ZNF436-AS1, ZNF441, ZNF488, ZNF616, ZNF658, ZNF738, ZNF823, ZNF826P, ZNF846

Set: KDM5A KD human GSE43552 sample 1828
Study: GSE43552
